CPC006 HCC515 24H-phorbol-12-myristate-13-acetate (pma)-10.0
Homo sapiens, Enrichr library LINCS L1000 Chem Pert

Set type: genes differentially expressed after treatment with a drug or compound
Resource: https://clue.io/

Up-regulated or higher (123):
DBH, CDH17, CDC42EP4, CAPZA2, RUSF1, AASS, EEF1D, COL4A1, BAZ2A, CCDC106, ERAL1, ATXN2L, FGF5, RBMX, CEBPD, C19orf53, HNF4A, ARHGAP22, ASMTL, UGT8, REEP5, FERMT2, AMACR, AMDHD2, BIRC2,
ABCC5, GTF2H3, PLS1, TANK, BBIP1, PMAIP1, CPD, EPHA3, ARHGAP19, TFAP2A, EN2, ADIPOR2, ITSN1, CEP76, GHR, LAMB4, BHLHE40, PNMA2, TP53, HTR5A, AQP1, OR2S2, ABCA4, TAF1A, ALG12,
GRN, HNRNPF, DUSP22, BAHCC1, CD47, ESR1, ADAP1, BDH2, PRPF18, DMPK, CHMP1B, CCDC144A, CRADD, ATF2, KCNJ3, RAD51C, DLEC1, GADD45B, PAX4, CCND1, BIK, AK2, PMM2, ASIC2, ARHGEF17,
BMP7, LOC440434, CCKBR, ITGA2B, G6PC2, KIF2C, BLCAP, AHR, NUDT7, FGA, DICER1, AGL, INPP5D, FAM149B1, CRAT, KCNJ12, BET1, MISP, AURKA, PPARG, ALOX5AP, ACAD8, ADM, RAD50, CHN2,
CARD10, ATXN7L1, ACTG1, GPC4, HFE, CLN5, ATP2B1, PLCE1, ACAA2, OAT, APBB2, CDC40, CD300A, TFEB, DCAF6, ASCL3, ERAP1, CLN8, RUVBL1, CCR9, CHRNA9, CNPY2, CGREF1

Down-regulated or lower (196):
ABHD2, ACADL, ACO2, ACOT13, ACOT7, ACTB, ADAM5, ADAMTS9, ADCY1, ADGRA2, ADGRF5, AGPAT5, AGXT, ALOX12, AMD1, AMH, ANKHD1, ANKLE2, ANKRD12, ANKRD13C-DT, ANKRD2, ANKRD27, ANKRD36BP2, ANXA11, ANXA2,
ANXA3, ANXA5, AP4S1, APAF1, APOA1, APPBP2, ARAP3, ARHGAP26, ARHGDIB, ARHGEF10, ARHGEF40, ARL1, ARMC8, ARSB, ARTN, ASB1, ASNS, ASTN1, ATM, ATP2A3, ATP5MJ, ATP6AP2, ATP9A, ATRN, AVEN,
BCL6, BCLAF1, BTN3A1, C2CD2, C6orf62, CACNA1I, CASP10, CBLB, CCNK, CD47, CD7, CD84, CD86, CDC14A, CDC16, CDC27, CDC42, CDH18, CDKL5, CENPA, CES3, CHKA, CIC, CLDN9, CLEC5A,
CMPK1, CNIH1, CNOT4, CNTLN, CNTNAP1, COA1, COL4A6, COL5A1, CPNE3, CRB1, CRISP3, CRK, DAXX, DBN1, DCAKD, DEGS1, DICER1, DKC1, DLX4, DNTTIP2, DUSP3, EGFR, EID1, EIF3H, EIF4G1,
ELMO1, ENOPH1, ERG, ERG28, ERI2, FBXW4P1, FCAR, FERMT2, FGF18, FGFR2, FOLH1, FRAT1, FRAT2, FUBP1, FXYD3, GABBR1, GABRA5, GABRG2, GARNL3, GAS7, GFI1B, GK, GMIP, GMPR2, GNAS,
GNAT1, GNB3, GOLGA4, GORASP2, GP9, GPATCH3, GPLD1, GPM6A, GPM6B, GPR25, GPX7, GRK3, GSTA1, GTF2A1, GUCA2B, GUCY1A2, GULP1, H2AC6, H2AC8, H2AZ2, H2BC5, HNRNPC, HROB, IL1B, IL1R1,
ITGB5, JMJD6, KHDC4, KIFBP, KRIT1, LAGE3, LAMA3, LRRC41, LSR, NENF, NGRN, NIBAN1, NPAS2, NPR2, OXCT1, OXLD1, PAF1, PHC1, PIGB, PPFIBP2, PPIA, PRUNE1, PSME2, PTPN21, PTPRC,
RADX, RPL39L, RPN1, SACK1E, SATB1, SEC61A2, SNCA, STAT5B, TAFAZZIN, TFDP1, TGFBR2, TIMM17B, TRAM2, TRAPPC6A, WASF3, WNT7A, WSB2, ZC2HC1C, ZNF10, ZSCAN18, ZSCAN2
